# BRD-K98824517_-666_HA1E_6.0_h_10.0_um

Organism: Homo sapiens
Source: Harmonizome dataset LINCS L1000 CMAP Signatures of Differentially Expressed Genes for Small Molecules
Set type: small molecule perturbation
Association: gene-small molecule associations by differential expression of gene following small molecule perturbation
Measurement: gene expression by L1000 assay

Increased expression (66):
- ATF3 (activating transcription factor 3)
- BAMBI (BMP and activin membrane bound inhibitor)
- BHLHE40 (basic helix-loop-helix family member e40)
- BNIP3 (BCL2 interacting protein 3)
- BTG1 (BTG anti-proliferation factor 1)
- BTG3 (BTG anti-proliferation factor 3)
- CCNE2 (cyclin E2)
- CD55 (CD55 molecule (Cromer blood group))
- CDKN1A (cyclin dependent kinase inhibitor 1A)
- CEBPB (CCAAT enhancer binding protein beta)
- COL11A1 (collagen type XI alpha 1 chain)
- CRIM1 (cysteine rich transmembrane BMP regulator 1)
- CXCL8 (C-X-C motif chemokine ligand 8)
- CXCL9 (C-X-C motif chemokine ligand 9)
- DAB2 (DAB adaptor protein 2)
- DEPTOR (DEP domain containing MTOR interacting protein)
- EFNA1 (ephrin A1)
- EGR1 (early growth response 1)
- EIF5 (eukaryotic translation initiation factor 5)
- EMP1 (epithelial membrane protein 1)
- EPS8 (EGFR pathway substrate 8, signaling adaptor)
- FZD6 (frizzled class receptor 6)
- GADD45A (growth arrest and DNA damage inducible alpha)
- GDF15 (growth differentiation factor 15)
- HERPUD1 (homocysteine inducible ER protein with ubiquitin like domain 1)
- HK2 (hexokinase 2)
- HMOX1 (heme oxygenase 1)
- HSPA6 (heat shock protein family A (Hsp70) member 6)
- HSPH1 (heat shock protein family H (Hsp110) member 1)
- IL6 (interleukin 6)
- ISG20 (interferon stimulated exonuclease gene 20)
- JUNB (JunB proto-oncogene, AP-1 transcription factor subunit)
- KCTD12 (potassium channel tetramerization domain containing 12)
- KDM3A (lysine demethylase 3A)
- MAFF (MAF bZIP transcription factor F)
- NDRG1 (N-myc downstream regulated 1)
- NFIL3 (nuclear factor, interleukin 3 regulated)
- NFKBIA (NFKB inhibitor alpha)
- NRIP1 (nuclear receptor interacting protein 1)
- PDZD2 (PDZ domain containing 2)
- PELI1 (pellino E3 ubiquitin protein ligase 1)
- PFKFB3 (6-phosphofructo-2-kinase/fructose-2,6-biphosphatase 3)
- PMAIP1 (phorbol-12-myristate-13-acetate-induced protein 1)
- RELB (RELB proto-oncogene, NF-kB subunit)
- RGCC (regulator of cell cycle)
- RGS1 (regulator of G protein signaling 1)
- RGS2 (regulator of G protein signaling 2)
- RIOK3 (RIO kinase 3)
- SCD (stearoyl-CoA desaturase)
- SCGB2A2 (secretoglobin family 2A member 2)
- SERTAD2 (SERTA domain containing 2)
- SIK1 (salt inducible kinase 1)
- SLC1A1 (solute carrier family 1 member 1)
- SLC2A3 (solute carrier family 2 member 3)
- SORBS2 (sorbin and SH3 domain containing 2)
- SOX9 (SRY-box transcription factor 9)
- SPRY1 (sprouty RTK signaling antagonist 1)
- ST18 (ST18 C2H2C-type zinc finger transcription factor)
- STC1 (stanniocalcin 1)
- TACSTD2 (tumor associated calcium signal transducer 2)
- TGFA (transforming growth factor alpha)
- TM4SF1 (transmembrane 4 L six family member 1)
- TNFAIP3 (TNF alpha induced protein 3)
- TNFAIP6 (TNF alpha induced protein 6)
- TNFRSF11B (TNF receptor superfamily member 11b)
- WNT5A (Wnt family member 5A)

Decreased expression (34):
- 1060P11.3
- ADAM28 (ADAM metallopeptidase domain 28)
- AKAP7 (A-kinase anchoring protein 7)
- ALDH1A2 (aldehyde dehydrogenase 1 family member A2)
- APMAP (adipocyte plasma membrane associated protein)
- BCHE (butyrylcholinesterase)
- CASP7 (caspase 7)
- CCNF (cyclin F)
- CD24 (CD24 molecule)
- CDC20 (cell division cycle 20)
- CETN2 (centrin 2)
- COL4A6 (collagen type IV alpha 6 chain)
- CTTN (cortactin)
- ECI2 (enoyl-CoA delta isomerase 2)
- FAM3C (FAM3 metabolism regulating signaling molecule C)
- FBXO9 (F-box protein 9)
- GET1 (guided entry of tail-anchored proteins factor 1)
- GLIPR1 (GLI pathogenesis related 1)
- HOXA10 (homeobox A10)
- KANK2 (KN motif and ankyrin repeat domains 2)
- MICALL1 (MICAL like 1)
- MYLK (myosin light chain kinase)
- N4BP2L2 (NEDD4 binding protein 2 like 2)
- NPIPB3 (nuclear pore complex interacting protein family member B3)
- PALLD (palladin, cytoskeletal associated protein)
- REEP1 (receptor accessory protein 1)
- RPL27A (ribosomal protein L27a)
- RPL38 (ribosomal protein L38)
- RPS11 (ribosomal protein S11)
- S100A2 (S100 calcium binding protein A2)
- SLC26A2 (solute carrier family 26 member 2)
- SLC38A1 (solute carrier family 38 member 1)
- TBL1X (transducin beta like 1 X-linked)
- VCAN (versican)
